Organism: Mus musculus
Source: Enrichr library RummaGEO DrugPerturbations 2025
Set type: genes differentially expressed after treatment with a drug or compound
Resource: https://rummageo.com/

Up-regulated or higher (385):
2900026A02Rik, 6430548M08Rik, Abcc5, Abcg4, Abi2, Abra, Acot9, Acsl1, Acss1, Acvr2b, Adamtsl2, Aggf1, Agps, Agt, Akirin2, Alg10, Amer1, Amot, Anapc16, Ank3, Ankrd33b, Ankrd39, Ano5, Anxa11, Anxa4,
Apbb3, Apoh, Arhgap20, Arhgef12, Arid3b, Arih1, Ark2n, Arl6ip5, Armcx3, Armcx4, Arrdc4, Asb11, Asph, Atad1, Ate1, Atg13, Atg4b, Atp6v0e, Atpsckmt, Atrx, Baz1a, Bcl2l2, Bex2, Bmpr2, Bpnt1,
Btbd8, C1galt1c1, Ca14, Ca9, Camk2d, Canx, Cast, Cavin4, Ccdc25, Cct3, Cct4, Cct6a, Cd164, Cd28, Cdc37l1, Cdc42, Cdkal1, Cdkn1a, Chd9, Chfr, Chordc1, Chrna2, Clock, Clpx, Col4a1,
Coq3, Cox19, Cped1, Crem, Crk, Csnk1a1, Csnk1d, Ctsf, Cul4b, Cul5, Cwf19l2, Cxcl12, Cyld, Dad1, Dcun1d1, Ddi2, Dennd2c, Dip2c, Dmd, Dnaja1, Dnajc18, Dtna, Dusp26, Dync1li1, Dync1li2,
Dyrk2, E2f2, Eci2, Eda2r, Egf, Egln3, Eif4b, Eif4e2, Elavl1, Ensa, Epdr1, Fam110b, Fam13a, Fgfr4, Fibin, Fitm2, Frem2, Fubp1, Fxr1, Rufy3, G3bp1, Gbe1, Gfod1, Gng5, Gngt2,
Gnl3l, Gnmt, Gramd4, Greb1, Grk2, Grk5, Gsr, H3-3B, Hdac9, Hectd1, Hmgcs2, Hook3, Hp, Hsd17b4, Hsf4, Hsp90aa1, Hspa1a, Hspa4l, Hspa8, Hspb1, Hspbap1, Htr4, Hyou1, Ift43, Igdcc3,
Igf1r, Impdh2, Inha, Inpp4b, Insr, Iws1, Jmjd4, Josd1, Katnal2, Khdc4, KIAA0408, Kidins220, Kif5b, Klf5, Klhl24, Klhl28, Klhl30, Klhl41, Klhl8, L3mbtl3, Lamtor3, Lcn2, Lims1, Lmf1, Lmo7,
Lnpep, Loxl4, Lyrm4, Mafk, Map2k3, Map3k20, Mapk8, Marchf8, Mbnl1, Mbnl2, Mdfic, Mesd, Mfsd11, Mindy1, Mlec, Mlip, Mllt3, Mlycd, Mob1b, Mras, Mrps6, Msi2, Mtdh, Mtnr1b, Myadml2,
Myo1a, Myoz3, Napb, Napepld, Nasp, Nek7, Nhlrc2, Nin, Nmt2, Nr3c2, Nr4a3, Nsun2, Ntng2, Nuak1, Nudt13, Odad4, Osbpl1a, Oser1, P4ha1, Pard3, Pbx1, Pcgf3, Pcnp, Pdgfb, Pdlim3,
Pdlim5, Pdpk1, Peli3, Pfdn2, Pfkfb3, Pgpep1l, Pik3ca, Plekha1, Plin5, Plpp1, Pnmt, Pole2, Ppfibp1, Ppm1b, Ppme1, Ppp1r27, Ppp2ca, Ppp2r3a, Prkar1a, Prkca, Prrc1, Prune1, Psma6, Psmc1, Psmc2,
Psmc6, Ptgds, Ptges3, Ptpn4, Ptprf, Rab1a, Rab40b, Rbbp4, Rbfox2, Rbm8a, Rcan2, Retreg3, Rfx5, Rgcc, Rgmb, Rgs4, Rims4, Rnf6, Rnft1, Rpia, Rprd1b, Rps6ka3, Rps6kc1, Rras2, Rubcn,
Sacs, Samd5, Samd8, Samtor, Scarb2, Scn3b, Sdf2, Sema3c, Sema5a, Serpinh1, Sesn3, Sf3b3, Sfxn3, Sgcd, Sgcg, Siah2, Slc10a3, Slc17a7, Slc1a1, Slc23a3, Slc25a18, Slc25a36, Slc25a46, Slc2a12, Slc2a4,
Slc30a2, Slc35f5, Slc39a6, Slc40a1, Slc4a4, Slc4a7, Slc66a2, Slc7a6, Slc9a7, Slco3a1, Slmap, Snta1, Snx15, Snx6, Spag5, Spag9, Srxn1, St13, Sumo3, Sv2b, Tango2, Taok1, Tapt1, TAS2R60, Tbc1d31,
Tbpl1, Tceal7, Tgfbr1, Tlr6, Tm9sf2, Tmbim1, Tmed5, Tmem170b, Tmem33, Tmem37, Tmem38b, Tmem41b, Tmem50a, Tmem71, Tmem87a, Tmx4, Tnfrsf19, Tnpo1, Tnrc6b, Tollip, Tox4, Trappc13, Trib2, Trim13, Trim35,
Trim65, Tsc22d2, Ttbk2, Ttc9c, Twsg1, Txnl1, Ube2g2, Ube2h, Ubfd1, Ubxn4, Unc119b, Uprt, Usp20, Usp29, Usp45, Utp11, Vmp1, Vps36, Wdr44, Wdr5, Wdr77, Xpo1, Yap1, Yipf7, Yme1l1,
Zbtb1, Zbtb25, Zbtb26, Zdhhc24, Zfc3h1, Zfp346, Zfp641, Zmat3, Zwint, Zyg11b

Down-regulated or lower (536):
Aasdh, Abcd2, Abhd16a, Abi3bp, Ablim3, Ace, Acer2, Acot11, Acp5, Acsl3, Actc1, Actn3, Acvr1b, Adam22, Adamts14, Adcy1, Adgrg6, Adgrl3, ADH1C, Adi1, Aebp1, Aff3, Agfg2, Agmo, Ajap1,
Akap6, Alas2, Angptl7, Ankrd24, Ankrd44, Anpep, Antxr1, APOBEC3H, Apol6, Arhgap11a, Arhgap26, Arhgap45, Arnt2, Asb15, Asic2, Asic3, Atmin, Atp13a5, Atp1a4, Atp8b4, B2m, Bbs2, Bcl2, Bend6, Bgn,
Bmp1, Bmp6, Bmpr1b, Bub1, C1qtnf1, Ca1, Cachd1, Cadm3, Capns2, Caprin2, Card6, Carns1, Ca3, Cask, Ccbe1, Ccdc158, Ccdc191, CCL21, Ccr1, Cd14, Cd19, Cd274, Cd33, Cd52, Cd74,
Cd86, Cdh23, Cdh4, Cdkn2c, Celsr2, Cep55, Cfap46, Cfap68, Cfb, Chchd6, Chd6, Chrng, Chst11, Chst15, Ckap2l, Clcn1, Clip4, Cnga3, Cntfr, Col14a1, Col16a1, Col27a1, Col9a1, Colec12, Coro2a,
Cpped1, Cpxm1, Cpxm2, Cracdl, Crispld2, Csf1r, Ctnnbip1, Ctsh, Ctsk, Ctss, Ctxn3, Cuedc1, Cux2, Cxcl9, Cyb5a, Cybb, Dbp, Dcn, Ddah1, Depdc1b, Dgat2l6, Dglucy, Dio2, Dipk1a, Dkk3,
Dlg4, Dnhd1, Dnmt3b, Dpp6, Dusp7, Dyrk1b, Edn1, Eef2k, Eepd1, Efcab6, Efcab9, Efemp1, Egflam, Egr2, Eif4ebp2, Elmo1, Eml1, Eml6, Enho, Enpp2, Hlf, Epb41l4b, Erich3, Exoc7, Ezr,
Fam107a, Fam161a, Fam171a1, Fam3c, Fam53b, Fbln2, Fbln7, Fbxl4, Fbxo17, Fcrla, Fdft1, Fgd2, Fgf2, Fgfbp1, Fggy, Fkbp7, Fkbp9, Flt1, Fmnl2, Fmo1, Fmo2, Fn1, Fndc1, Folr2, Foxo1,
Foxo6, Fsd2, Fth1, Gabra1, Gabra3, Gabrg2, Gadl1, Galm, Galnt16, Galnt6, Galr2, Gas6, Gatm, Gcnt2, Gdap1, Gdf10, Gdpd5, Gfi1b, Gfra1, Gfra2, Gfra4, Ggt6, Ggt7, Ghrl, Glb1,
Glb1l, Gli1, Glt8d2, Gltp, Gmfg, Gng7, Gpc3, Gpcpd1, Gpihbp1, Gpm6b, Gpr61, Grap2, Grb14, Grem2, Gria3, Grik5, Grk3, Gsto1, Gys2, Haus8, Hif3a, Hivep2, Hjv, Hk2, HLA-DMA,
HLA-DOB, HLA-DQA1, Hpn, Hscb, Hsd17b7, Id2, Ifitm10, Ifngr2, Igf2, Igf2bp3, Igfals, Igfbp4, Igfbp5, Igfn1, Igsf3, Il12a, Il17re, Il33, Intu, Invs, Iqgap2, Irag1, Isg20, Islr, Itgax,
Itgb5, Itm2b, Itpr1, Jarid2, Kcna10, Kcnab1, Kcne3, Kcnf1, Kcnq1, Kera, Khsrp, KIAA1549L, KIAA2012, Kif18b, Kif20b, Kif3c, Klf13, Klf2, Klhl2, Krt78, Lacc1, Lgals1, Lgals3bp, Lipa, Lonrf2,
Lrrc38, Lrtm1, Lsp1, Lum, Ly6g6d, Lyrm9, Lyve1, Maged2, Man2a1, Man2b1, Man2b2, Map2k6, Map3k15, Map3k6, Map3k9, Map4k1, Mast3, Mastl, Matn2, Mcf2l, Mcm2, Me2, Mfap3l, Mfsd2b, Mki67,
Mn1, Morn4, Mr1, Mrap, Mreg, Mss51, Mstn, Mt3, Mtus1, Muc3a, Musk, Myh3, Myl4, Mylip, Mylk4, Mymk, Myo1g, Myoc, Naaa, Naalad2, Naaladl2, Naglu, Negr1, Nek6, Neto2,
Nfkbia, Nhs, Nhsl1, Nkain1, Nlrc5, Nmb, Nos1, Npnt, Nrip1, Ntmt2, Nwd1, Ogn, Olfml2b, Opcml, Otub2, Pabir2, Pard6b, Parpbp, pc, Pclo, Pcp4l1, Pcsk6, Pctp, Pde2a, Pdgfc,
Pdia5, Pdxk, Peli2, Per1, Per2, Pgm1, Pgm5, Phf24, Phf7, Pi16, Pianp, Pierce2, Pik3cd, Pinx1, Pkdrej, Pkp2, Pla1a, Pla2g7, Plcg1, Plcl2, Pld4, Pld5, Plekhd1, Plekhh1, Pltp,
Plxnc1, Podn, Polq, Polr3g, Postn, Ppip5k1, Ppt1, Prdm16, Prima1, Prkag3, Prss36, Psmb8, Ptgs1, Pmp22, Qpct, Rab27a, Racgap1, Rcn3, Rfc2, Rhbdl3, Rhobtb1, Rhobtb2, Rmi2, Rnase4, Rnf43,
Rp1, Rps6ka5, Rtl6, S1pr1, Sack1d, Sbf1, Sbk2, Scarb1, Scg5, Scn1a, Scn5a, Sdk1, Sec14l1, Selenop, Sema3a, Sema4a, Sla, Septin9, Serpinf1, Serping1, Setbp1, Sfrp1, Sfrp2, Sgk1, Sh3kbp1,
Sh3rf2, Shc2, Shisa3, Shisa6, Siae, Skor1, Sla2, Slamf7, Slamf9, Slc10a6, Slc10a7, Slc13a3, Slc14a1, Slc25a30, Slc2a1, Slc2a3, Slc35e4, Slc43a3, Slc4a1, Slc4a8, Slc66a3, Slc6a7, Smad3, Smim1, Smoc2,
Smox, Smpdl3b, Smyd2, Snca, Snph, Snrk, Snrpn, Sorcs1, Xdh, Sord, Sparcl1, SPATA31F1, Spns2, Spred3, Srcin1, St3gal1, Stab2, Stat2, Stk35, Stmn2, Stmnd1, Stxbp2, Stxbp4, Sulf1, Sult1a1, Susd2,
Synj2, Syt3, Sytl1, Tada2a, Tbc1d1, Tbc1d10c, Me1, Tcim, Tdrkh, Tead1, Tead4, Polk, Tes, Tfcp2l1, Thbs3, Tiam1, Tifa, Timp2, Timp3, Tinag, Tmem100, Tmem106c, Tmem176b, Tmem232, Tmem267,
Tmem9, Tnfrsf21, Tnik, Tom1l2, Tonsl, Top2a, Tpbgl, Tpx2, Trim67, Trnp1, Tsc22d3, Uhrf1, Usp2, Usp54, Usp6nl, Vipr2, Vit, Blm, Vstm2b, Vwf, Wdhd1, Wee1, Wnt4, Xpnpep2, Xpr1,
Xrra1, Xylt1, Ybx3, Zfand4, Zfp239, Zfp503, Zfp647, Zgrf1, ZNF782, Zwilch

Gene list: GSE169571 3 V 2 DEXAMETHASONE MOUSE
Study: GSE169571
